Gene set: DYRK1A knockdown 96h HA1E
Species: Homo sapiens
Database: Enrichr library L1000 Kinase and GPCR Perturbations
Set type: genes differentially expressed after knockdown, knockout, mutation or overexpression of the named gene
Resource: https://clue.io/

Up-regulated or higher (300):
ZNF235, TNPO2, OR1F2P, KIR3DX1, PI4KB, SLC18A3, PACC1, PBRM1, EFR3B, ZNF221, INPP5K, YJU2B, TAF5L, KLHL20, SEC14L4, GNPAT, MC5R, SLC5A7, RECQL5, JRK, DNAJC28, CCDC82, ZNF343, IST1, GRIK1,
C9orf40, PLAAT2, SEMA4G, RNASEH2B, KIR2DS3, PACS1, FANCC, PIDD1, WRNIP1, ADAM18, ERC1, TUBB1, MAP3K13, N4BP3, SLC19A4P, RASSF8, CNNM1, B3GALT5, KCNJ14, NIN, KCNS1, NPFF, DENND6B, POU3F2, H2BC15,
HHLA2, DOCK6, PTAFR, PAGE1, HTR7P1, ZSCAN12, ZNF132, PDZD7, MAP3K6, TIGAR, ETV1, CCL27, TFDP3, LRIT1, OR11A1, SLC9A1, DCLK2, LIN7B, TRAF6, AVPR1B, TMEM74B, SNTB2, HTR7, CIITA, DIS3,
FGF23, PPBPP2, FGF22, GFM1, ZNF384, ARSB, TRMT44, GRIA1, DPF3, ERC2-IT1, GCNT4, GLP1R, SPRYD7, IFNA2, TADA3, PTPRJ, MAMLD1, RGS12, ADAM30, MAPKBP1, ADRB1, GTF2A1, ITSN1, OR7C1, TEX15,
PCDHGA11, AVPR2, MTNR1A, KIAA1549L, NPAP1, PPARG, KLF17P1, CHRNA10, RFPL1, GML, CDADC1, VIM, KCTD2, IGSF9B, IL5, KIAA1654, DRD3, LY9, MASP1, FAM182B, TRPM3, POLH, KNL1, ZBTB7A, ZZEF1,
CCDC85C, RO60, MDM2, IRF4, SMIM2, FOXN1, ZCCHC4, ZBTB40, VPS53, SCN10A, ZNF550, MAPK11, BTG4, CCHCR1, TLN2, NXPH4, TACR1, MKRN7P, BCAP29, ETV3, DENND5B, LOC51145, TAAR3P, KCNQ3, ZNF234,
CCZ1, DLGAP2, RBBP9, GLP2R, RECQL4, TCL6, HEATR6, ZNF442, KRT83, CES1, EPHA5, RHO, TAGLN, TMPRSS5, FBXO22, NPY2R, TULP2, TMEM94, RIMS1, ZIC4, TIMM17B, TTLL1, GRIN2B, PRPS1L1, ZNF696,
GPR52, IFNA6, CALCR, ATXN3L, PDE1C, IL12A, NOS1, ADCY10, RND3, ZXDB, MCHR1, TEX41, C1orf35, SLC22A13, SLC2A4, DMWD, RAD51, GPATCH2L, STX2, CHRNB3, SMAD5-AS1, OR2F1, REEP2, NPHP4, MUSK,
OCLM, KSR1, CYLC2, CCN1, FKBPL, TUBG2, TAB1, MAU2, PPP1R2C, GIPR, ZNF549, CHRNE, RBMXL2, LOC441601, MYF5, LZTS1, IL1RAPL2, OR7A10, BOK, TRPC5, ACR, ASMTL-AS1, MTNAP1, PSORS1C1, TUBGCP5,
P2RX2, KCNA2, PRMT2, CATSPERG, IKZF1, APBA1, SYDE1, TBX10, TRGV5, LOC100131298, KDM8, BRD7P3, TAAR2, PPY2P, CERNA1, PIK3R4, TF, SMC1A, PREX2, OPN1SW, BPY2, LLGL1, ATG4B, ASIC3, CRYGA,
AAMDC, TREM1, HES2, OR2J2, GPR157, KLHL35, GATA2, KIR2DL1, GABARAPL3, TNP2, ASIC4, GABRR2, CCR8, CYLC1, ATP1B4, MMP16, OR1A1, SCIN, TRPM1, TSPY1, CLOCK, TSSK2, CHRNA6, KRTAP5-9, MAP1A,
VN1R1, ADAM20, ZNF480, XIST, NPY6RP, CELF1, EXTL1, PAX3, SPAM1, WNT6, MC1R, RASA3, SPACA1, AP4E1, RGS6, PPARA, GRM8, CDH8, CABP5, DNM2, TFIP11, NRL, ELOA2, CLK3, GNL3LP1

Down-regulated or lower (300):
CACNA1B, DNAAF8, SNRPA1, DTNB, NFU1, EPHB2, PIGL, MRPS14, WIF1, BRD3OS, BLTP1, MGAT5, BLTP3B, POLL, POFUT1, AKTIP, COMMD10, ZMYND11, CKS1B, RGR, ASCL2, DYNLT1, RPS19, HSPA14, OR5I1,
PRRG3, MRPL9, ATF7IP, ZNF248, FRAS1, WDR25, GUCY1B2, RERE, KCNK1, MRPL48, SUZ12, CCNA2, COL4A2, NECAB3, UTY, RAN, MMP14, INPP5J, SLC7A8, RPL19, AKAP13, FGF18, SYNJ2, ABCB8, HEYL,
HOXC5, SFRP5, ATP6V0A2, AGR2, RPS10, SAR1A, RPS3A, MED27, KANSL3, CCDC87, LOC646934, AUNIP, HDGFL3, EEF1A1, GRM1, CAPN11, CAMLG, RTCB, TOP3A, RPS20, CAB39L, UNC13B, FRMD4B, PPIH, ZCCHC10,
WAC, PPP6R3, CHRNB4, FARS2, AGFG2, LGI2, RHOBTB2, BTF3, NUDT21, RPSA, ANAPC1, NKX6-1, MON2, TAF4, ZNF639, WARS2, SLC39A9, KAZALD1, CBLB, APAF1, RPS13, EXOSC2, TIAM1, MCCC2, NSD1,
NF1, SUCLG1, PTH2R, ITSN2, PRIM1, RXYLT1, GSTCD, RPL24, PTBP3, SLC35H1, PTCD3, IGH, MIA2, UTP6, PSMA2, RPL27, DDX50, NUP88, RPS18, RPS16, DCTN3, RBM12, MTMR10, PEX13, TUBGCP2,
RPL35A, OCLN, SIPA1L3, EVA1B, AMELY, AHCYL1, POLR1E, RPS6, PRORP, TGIF2, UBR2, RPS12, SIRT1, SMAP1, METTL4, RPL18, TRPC7, RBM19, MIOS, IGKV1D-8, SARS2, RPS24, OSER1, EIF2B3, PART1,
CCDC85B, DCUN1D2, H2AC4, DDX28, POLR2C, RC3H2, LRRC61, PRKY, DNAJB12, ARID4B, CDKAL1, PATZ1, LCMT1, GPN3, ZBTB7B, LOC647070, LARP4B, UNC13A, WDR4, PHF3, PIGO, EYA3, MYCNOS, SEC24D, MATN4,
GRK2, C14orf93, APIP, TPRKB, LFNG, NOC4L, HIVEP2, FN3K, CD8B, RNF8, MYG1, TIMM9, RPS3, PTGER1, CCL24, RPS15A, APTX, AVP, MSH2, PRPF4, EEF1G, TMEM208, GTF3C2, ZNF35, NUP37,
MKLN1, SLC30A5, DYM, PRPSAP2, USP39, UBXN1, PDCD2, AGFG1, TMEM212, COQ3, IL16, PADI4, LYN, PGP, RPL21, CYB5R4, CSTF1, DOP1A, CPSF6, CDC20, VPS54, LHX5, CHN1, PREB, RPS14,
ATP11A, NDUFB6, PUS1, ESR1, SQSTM1, PAX5, F10, FAM76A, RPL7A, GPR107, GRM7, SPATA6L, CNTLN, ING1, STK3, STOML2, SIPA1, NAP1L1, RPS27A, SP140, RPS27, CDK5RAP1, PAOX, CDCA8, TRAPPC9,
ZNF516, DRD4, EMC8, GUCA1B, IPO5, CD2BP2, WWOX, TGOLN2, LIG3, NLE1, RPL32, ITCH, THOC5, MRPL11, SLC9A3, CHRD, SDHB, PSMB7, WAPL, NAPG, RPL41, TMEM97, HMGB3P1, GGCX, INVS,
B4GALT1, RPLP0, NCLN, MYCL, RPL11, TRIM3, FSCN2, PPIE, PCMT1, RPLP2, RGS11, KLF12, ARHGAP5, CLTA, GTPBP1, TRBV10-2, RPS29, TIAL1, DEFB126, RND1, NTHL1, FGFR2, SMARCA5, ZNF282, DPH5
